Organism: Homo sapiens
Source: Harmonizome dataset LINCS L1000 CMAP Signatures of Differentially Expressed Genes for Small Molecules
Set type: small molecule perturbation
Association: gene-small molecule associations by differential expression of gene following small molecule perturbation
Measurement: gene expression by L1000 assay

Increased expression (91):
- ARHGAP29 (Rho GTPase activating protein 29)
- LCN2 (lipocalin 2)
- ASNS (asparagine synthetase (glutamine-hydrolyzing))
- AMDHD2 (amidohydrolase domain containing 2)
- CHAC1 (ChaC glutathione specific gamma-glutamylcyclotransferase 1)
- ABHD4 (abhydrolase domain containing 4, N-acyl phospholipase B)
- TRIB3 (tribbles pseudokinase 3)
- INSIG1 (insulin induced gene 1)
- YARS1 (tyrosyl-tRNA synthetase 1)
- RSL24D1 (ribosomal L24 domain containing 1)
- 1060P11.3
- RB1CC1 (RB1 inducible coiled-coil 1)
- SLC7A11 (solute carrier family 7 member 11)
- SLC3A2 (solute carrier family 3 member 2)
- KLF4 (KLF transcription factor 4)
- CXCL3 (C-X-C motif chemokine ligand 3)
- PSAT1 (phosphoserine aminotransferase 1)
- TSC22D1 (TSC22 domain family member 1)
- OXSR1 (oxidative stress responsive kinase 1)
- PCK2 (phosphoenolpyruvate carboxykinase 2, mitochondrial)
- DDIT4 (DNA damage inducible transcript 4)
- STC2 (stanniocalcin 2)
- IARS1 (isoleucyl-tRNA synthetase 1)
- UPP1 (uridine phosphorylase 1)
- S100A10 (S100 calcium binding protein A10)
- ATF3 (activating transcription factor 3)
- SERPINB2 (serpin family B member 2)
- CXCL2 (C-X-C motif chemokine ligand 2)
- LARP6 (La ribonucleoprotein 6, translational regulator)
- CXCL8 (C-X-C motif chemokine ligand 8)
- WARS1 (tryptophanyl-tRNA synthetase 1)
- MRPS30 (mitochondrial ribosomal protein S30)
- IFRD1 (interferon related developmental regulator 1)
- CEBPG (CCAAT enhancer binding protein gamma)
- XPOT (exportin for tRNA)
- MAP7 (microtubule associated protein 7)
- TIPARP (TCDD inducible poly(ADP-ribose) polymerase)
- BASP1 (brain abundant membrane attached signal protein 1)
- ATF4 (activating transcription factor 4)
- ATG3 (autophagy related 3)
- SNHG32 (small nucleolar RNA host gene 32)
- TSC22D3 (TSC22 domain family member 3)
- ARHGEF2 (Rho/Rac guanine nucleotide exchange factor 2)
- MTHFD2 (methylenetetrahydrofolate dehydrogenase (NADP+ dependent) 2, methenyltetrahydrofolate cyclohydrolase)
- CRIP1 (cysteine rich protein 1)
- GARS1 (glycyl-tRNA synthetase 1)
- ATF1 (activating transcription factor 1)
- ATP2B1 (ATPase plasma membrane Ca2+ transporting 1)
- ABI1 (abl interactor 1)
- PTP4A1 (protein tyrosine phosphatase 4A1)
- TARS1 (threonyl-tRNA synthetase 1)
- WAC (WW domain containing adaptor with coiled-coil)
- EIF2S2 (eukaryotic translation initiation factor 2 subunit beta)
- MYO6 (myosin VI)
- CLIC4 (CLIC family member 4)
- TCEA1 (transcription elongation factor A1)
- ARL4C (ARF like GTPase 4C)
- GULP1 (GULP PTB domain containing engulfment adaptor 1)
- IGL (immunoglobulin lambda locus)
- RIPK2 (receptor interacting serine/threonine kinase 2)
- EPRS1 (glutamyl-prolyl-tRNA synthetase 1)
- CTH (cystathionine gamma-lyase)
- USP1 (ubiquitin specific peptidase 1)
- AKR1C3 (aldo-keto reductase family 1 member C3)
- DDIT3 (DNA damage inducible transcript 3)
- HMOX1 (heme oxygenase 1)
- PHGDH (phosphoglycerate dehydrogenase)
- SYNE3 (spectrin repeat containing nuclear envelope family member 3)
- AARS1 (alanyl-tRNA synthetase 1)
- CAPN2 (calpain 2)
- CHPT1 (choline phosphotransferase 1)
- EIF4EBP1 (eukaryotic translation initiation factor 4E binding protein 1)
- TJP2 (tight junction protein 2)
- XBP1 (X-box binding protein 1)
- IGLJ3 (immunoglobulin lambda joining 3)
- JCHAIN (joining chain of multimeric IgA and IgM)
- NPC1 (NPC intracellular cholesterol transporter 1)
- BCAT1 (branched chain amino acid transaminase 1)
- MAP1LC3B (microtubule associated protein 1 light chain 3 beta)
- CDKN1A (cyclin dependent kinase inhibitor 1A)
- SLC1A4 (solute carrier family 1 member 4)
- CYCS (cytochrome c, somatic)
- CLDN10 (claudin 10)
- LYPLA1 (lysophospholipase 1)
- HERPUD1 (homocysteine inducible ER protein with ubiquitin like domain 1)
- NFIL3 (nuclear factor, interleukin 3 regulated)
- ADK (adenosine kinase)
- PMAIP1 (phorbol-12-myristate-13-acetate-induced protein 1)
- NAMPT (nicotinamide phosphoribosyltransferase)
- SHMT2 (serine hydroxymethyltransferase 2)
- FKBP11 (FKBP prolyl isomerase 11)

Decreased expression (58):
A2M, ADAT1, ADM, ANKRD36B, AZGP1, BIRC2, C1QA, C1QB, CCL8, CD40, CHI3L1, CNPY3, CTSZ, DDX17, FGL2, FYB1, H4C3, HLA-DQA1, HLA-DQB1, HOXC6, HSD17B6, HSPA1A, HSPA2, IFI44L, IKZF1,
ILF3, ITPR1, KRT23, LAMA4, LBH, MAT2A, MEIS2, MMP12, MX1, NEFH, NT5DC2, P3H2, PBX3, PCP4, PDE4B, PIN1, PLBD1, RBP1, RPS4Y1, S100A8, SCGB1D2, SERPINF1, SON, SPP1, SUV39H1,
TCF4, TGFBI, TIMP3, TMEM158, TMEM164, TMEM204, TNFSF10, VAMP1

Gene list: BRD-K33272502_DG-041_EFO27_6.0_h_40.0_um
